# (R)-Verapamil (hydrochloride)_HEC-1-A

Organism: Homo sapiens
Source: Harmonizome dataset Tahoe Therapeutics Tahoe 100M Perturbation Atlas
Set type: drug perturbation
Association: gene-drug perturbation associations by differential expression of gene following drug perturbation
Measurement: gene expression by RNA-seq

(R)-Verapamil (hydrochloride) perturbation in HEC-1-A cell line (Tahoe Therapeutics)

Increased expression (100):
MT2A, PRELID2, RAD51B, IMMP2L, TMSB10, ALCAM, PSD3, MACROD2, FLNA, SMYD3, GBE1, FHIT, AGAP1, RPS4X, NDRG1, RUNX1, CLTC, TBC1D5, BCL2L1, RPS12, HIVEP2, FLNB, ASPH, ATXN1, TOP2A,
SPTAN1, ABTB2, PCSK5, SVIL, TJP1, ECT2, NEDD4L, ZBTB20, DCBLD2, WWOX, RPS3, RPS17, TRIO, OSBPL10, SMAD3, EZR, LRBA, BBS9, DIAPH3, MACC1, DOCK1, RPL23, SEPTIN9, RNF213, HMGA2,
KIAA1328, NCEH1, PMEPA1, FNDC3B, RPL18, UACA, GPRC5A, LAMC2, EXOC4, MBNL1, INTS6, PAX8, HSP90AA1, SPIDR, SUMF1, CEP128, EHBP1, MAP4K4, TTC3, RFC3, BRIP1, METTL15, ASAP2, RPS8, HNRNPA2B1,
MYO1E, EXT1, CSNK1A1, CREB5, RPS2, ACTN4, ANXA3, ANXA1, ITGA6, NRIP1, BBX, AFDN, ANLN, RPS19, PARD3B, MBD5, CHST15, ANKS1B, OGDH, STAU2, CDC42BPA, RPL9, CBX3, CTBP2, FNIP1

Decreased expression (100):
HSPA5 PTMA HSP90B1 TPM4 FTL RPL35A FTH1 ANXA2 MATR3 TBL1XR1 GOLGA4 PDIA3 PGK1 TMSB4X ERO1A VDAC1 GAPDH ACTG1 SLC25A36 AHNAK CCND1 RPS6 KPNB1 KDM3A S100A6
EIF1 TPT1 RHEX RNF145 RPS13 LOC112694756 WDR45B POTEF PKM RPLP1 IGFBP3 RPL19 KMT2E RLF CANX ZNF292 RPL4 RHOA RAB3GAP1 SF3B2 GNAS BAZ2A SETD5 RSL1D1 MINDY2
MAP3K2 DDX17 RPS25 UBE2D2 NUFIP2 NDFIP1 ARPC2 USP3 LMAN1 WDR43 CLINT1 EEF1G LDHB PTP4A2 RTN4 KHDRBS1 P4HB CNOT2 FBXL2 SEPTIN7 CLIP2 PPP2R2A UGCG ENO1 PERP
OGA RAB1A RPS20 RPS16 PRRC2B NPEPPS ANKRD10 TUBA1B SCD INSIG2 RAD21 RPL38 RPL15 ZNF207 H1-0 KIF5B RPL34 PRRC1 DSTN PPDPF RPLP0 SELENOK CCT8 AFF4 MTDH
